Gene list: CPC013 VCAP 6H-s1174-10.0
Species: Homo sapiens
Database: Enrichr library LINCS L1000 Chem Pert
Set type: genes differentially expressed after treatment with a drug or compound
Resource: https://clue.io/

Up-regulated or higher (50):
AAGAB, ABL1, AGK, AMDHD2, ANXA2P1, ANXA2P2, AP3S2, APBB2, APOE, ARID5B, ASMT, ATP11B, ATP2A3, ATP2C1, ATXN7L1, AURKA, B9D2, BBX, BCL11A, BLK, CALM1, CAPN1, CAPRIN1, CCDC144A, CCR1,
CD8B, CFH, CHRNA9, DDB2, DDIT4, GABBR1, GOLGA2, HAX1, HSPH1, IGFBP1, IGHM, ITPR1, IVD, LOXL1, LYRM1, MFNG, NR2F6, PAK6, PCGF2, PLS1, PROS1, PTK2B, SLC25A14, SORBS3, ZNF586

Down-regulated or lower (20):
ECHDC2 KCNJ12 SMNDC1 AKT1 IFRD1 COLGALT2 RPAIN UTP25 LOC100130354 PLEKHH3 ALDH6A1 CPOX CCDC30 ATP8B2 NPR1 CDKN2D LHX1 KLK8 MAPRE3 IFT20
